Organism: Homo sapiens
Source: Harmonizome dataset Carcinogenome Chemical Perturbation Carcinogenicity Signatures
Set type: small molecule perturbation
Association: gene-small molecule perturbation associations by differential expression of gene following small molecule perturbation
Measurement: gene expression by L1000 assay

Increased expression (1000):
WIF1, GPR162, PLA2G15, CRYGB, SYP, B3GAT1, IQSEC3, LGI2, SV2A, KRT83, CNMD, ZNF787, TBC1D17, SYN1, RBM15B, CNNM2, GNA14, FBXO41, HOXC5, IL25, CCDC181, DPF1, CLDN9, PAX8, NPY4R2,
MYO16, ZNF205, TRPM8, UPK1A, RAB43, CACNG2, CCDC71, LBP, SHC3, SALL2, LRRTM2, GFM1, COLEC10, NTSR1, LIMD2, TRPM2, MADD, ZBTB39, PARD6A, GFRA4, ASIC4, BSN, MOCS1, NXPH4, PSKH1,
REM1, EFNB3, NGF, SLC18A1, RNF25, SLC24A4, CRYBA4, MSI1, SLC9A3, AMN, ADAM30, FKBP8, AIPL1, IQSEC2, UNC5C, CCDC169-SOHLH2, BEND5, KIF26B, PPIL6, SCN2A, GPER1, BRS3, STEEP1, KIR2DS2, BMP10,
EEF1AKMT4-ECE2, PIK3R5, SCN3B, PTPRN, SGF29, KCNJ1, POMC, NYX, HTR1E, GPR21, KIR3DL2, DUSP9, TMEM143, PYHIN1, GPR132, OR1G1, CRMP1, RPUSD2, SLC5A2, SPINT4, SARM1, PRKCE, ADGRF1, CCDC9, EMX1,
HTR1B, PCDHB8, SRCAP, VENTX, MAGEH1, TFAP4, NEUROG3, SMIM41, TLN2, OPRD1, SPTBN5, CLDN6, FRMPD4, GIPR, ZNF175, RFX1, NXPH3, HAUS7, CELA2B, LSM14B, SLC12A9, ARRB2, PAX1, RRH, SSTR3,
ST7L, CHRM2, CFAP69, ICAM5, SCN4A, RBMY1J, COL19A1, SLC2A4, LGALS13, BET1L, MOGAT3, LIN7B, CELF3, DAGLA, TBX2, ICAM1, CYP2A13, CNGA1, ADGRB2, TUBA8, VRTN, CCL16, OR2H1, PPP2R2B, TET3,
PCDHA3, SORCS3, S1PR5, KIAA0319, CORT, INSL5, DRD5, AQP8, CAMK4, IL36A, EFNA2, ETV3, KCND1, CENPO, KCNQ4, SLC18A3, KIFC3, NRGN, CSRNP3, CCNJL, PNMA3, GRIK3, CCDC134, AGAP2, SLC17A7,
WNT6, SLC13A3, BMP3, RAB15, ZNF132, GRM5, DAO, PRH1-TAS2R14, KLK15, IL1RAPL2, HROB, GNG3, WNT2B, GJA8, FBXL12, DHRS2, MLLT1, PDZD7, CACNG3, TNFSF8, ZNF821, SPHK2, LOC102725023, PRSS23, DOC2A,
MIMS2, CARD14, LHX3, OR10H3, CEP72, CARD9, TPSD1, SLC6A12, PACS1, HMX1, PCDHA10, CAMK1D, ARMCX5-GPRASP2, ZNF671, CLDN14, OR7A17, KRTAP5-3, CRYBA2, GRIN2A, LEFTY1, SIGLEC9, ABHD8, GRPR, TMEM223, ADAM11,
IRF5, KCNA1, CHD6, CBX2, PCDHGB5, RAB3A, SCG2, NTHL1, TRPV6, FLRT1, CD37, PCDHB12, CEMP1, KIR3DL1, SOX3, SHFL, KLHDC3, TFDP3, GFOD2, GPR63, PSRC1, FGL2, VPS50, ZNG1A, ITIH1,
OR2S2, ARL4D, FRMD1, CAB39L, TERT, SEMA7A, TBX4, ZNF629, ACVR2B, E2F1, CASR, KIR2DS4, GHRHR, FEV, GABRA3, PGP, PICK1, PTGIR, AKAP5, MOSPD3, ZNF444, NDOR1, MTMR10, SNTG1, FCHO1,
PTPRJ, SERHL2, CNPY4, SDK2, GNAT1, ZNF350, ARPIN-AP3S2, GJA3, KCNA10, OTOR, CRYBB1, SLC34A1, ST8SIA3, H4C7, CPNE2, CCDC33, RNPEPL1, ZNF221, CABP1, ASIC2, PARP11, APOBR, TBX21, CLDN8, DNAH6,
LDAF1, BCL9, HS3ST2, HAO1, BZW2, WRNIP1, NALF1, HTR3B, FOXH1, FAM90A1, GALNT8, PRDM14, CHST4, MGAM2, HAND2, OR5I1, ST8SIA5, FPR3, TRAPPC14, ACVR2A, TBC1D30, IL1R1, ACTL6B, GFRA2, FGF14,
TSPO2, MAGEF1, DBNDD1, PRSS16, SLC8A2, PRSS50, ACSM5, PITX3, PRAMEF13, TBCEL, ENTREP2, RAB3D, SNPH, ZFPM2, S1PR2, GDF10, KCNMB4, BMP15, TNF, BAIAP3, UPK2, BAHD1, BEGAIN, TEX15, FAM163A,
GPR25, PIK3R2, LZTS3, NCR1, PRKCG, VAV1, GHRH, ARID3B, CIAO3, TMEM121, AGTR2, MIER2, ADAP1, IFNW1, DGKI, ATRNL1, GDAP1L1, FSHB, TRAIP, SAMD4B, FSCN2, PPFIA3, B4GALNT1, TAAR2, CRY2,
TDRKH, TBX6, FGF16, PFKFB1, MAPK8IP2, NR5A1, PPAN-P2RY11, PLPPR4, MAGEL2, TP73, PACSIN3, ZNF507, SPI1, OR1A2, TAS2R13, OR10J1, SNAI1, ZSCAN2, CIBAR1, GUCY2F, APOL5, NTNG2, PHOX2A, MNX1, PRR7,
GPC1, UBTD1, PDE6A, THRB, PMFBP1, CCDC177, HPCAL4, CHRNA2, ZNHIT2, TSHB, ZBTB3, GABRQ, SPMAP2, FGGY, OR11A1, PON3, TEDC2, RAD51B, KCNK5, SLC28A3, TGFB3, RASAL1, CNOT3, HILPDA, HCN4,
ZIM2, MATK, MEF2B, KCNH4, HIC1, RGL4, GPATCH2L, GPRC5D, KATNB1, CD160, TPO, KCNK10, LRRN2, CACNA1E, CDH20, NCAPH2, GHSR, NEU2, KCNJ5, MAGEC3, CA5A, NTN3, HHLA1, FOXJ1, SMUG1,
ZMYM3, NTN1, SLC1A4, CSF1, GNB3, CHRM5, POLD1, TAAR5, HOXB8, GJC2, GRAP2, HMHB1, USP27X, STXBP5L, ADCY2, SLC26A1, MLST8, CEP41, MPIG6B, CNNM4, RAPGEF1, INA, ONECUT1, MEF2D, CALY,
SLC15A3, PCDHB6, VPS11, KCNQ2, CAMK1G, XRCC3, GRM7, ALKBH4, RAD54B, TRPV5, TFDP2, RTL8A, ARHGEF9, SPATA6L, PCDHGA10, GCNT4, PDE1B, ERN1, MYO3A, RASA3, GNG13, RARG, BEST2, ADAM22, GOLGA6B,
DRP2, ZBTB22, ADRA2B, AP3M2, PLCH2, PGBD5, SLC6A5, TEC, ST3GAL2, KCNK12, CTXND1, COPS6, GDAP2, TLL2, SCN9A, GPR176, LINC02210-CRHR1, ADGRB1, ARHGAP22, ART4, NMBR, ZNF804A, MYO15A, GRIN2B, BCKDK,
KRT35, TMPRSS5, ANKRD2, RIMBP2, HNRNPC, ADAM21, CABP5, FNDC8, MMP13, PEX11A, RGS17, FOXB1, HTR6, CRYM, DGKB, CDT1, SIX6, RCVRN, ZNF778, TENT4A, GRID2, DSCC1, SEC14L4, GABRB2, ANKRD37,
STMN3, DUSP28, KIAA0513, PDGFRL, CCL7, ERBB4, SLC22A13, OR12D3, EGF, CIITA, BHMT, PLA2G2F, CCDC87, TMEM59L, FABP6, KIF25, GRK1, B3GALT5, AANAT, OR1D4, GSTM3, IL12A, SLC38A12, RUNDC3A, CAPN9,
GBX1, CAPN5, SIGLEC6, ABCA4, ZNF549, KCNC4, RBPJL, KLK1, P2RX6, BMP8A, LYPD1, CADM1, NLRP3, KCNC1, ST3GAL5, MTNR1A, ALDH3B2, CLEC4M, ALLC, INHBC, ARMC7, UBE2L6, GPR15, BRSK2, CCL15,
ADD2, SRY, HIGD1B, TAF6L, RSPH14, EMC9, KIAA1614, UMOD, GLI2, TCF15, IL23A, ZC4H2, BMP7, PLEKHH3, SPSB1, OPN1MW3, EPX, IHH, CD300C, SCG3, RNF31, ZNF668, PTP4A3, IFT140, DNASE1L2,
KRT12, KCNJ6, OR1D2, GRM6, NEUROD1, PRR36, GNAT2, ASPHD1, KCNE1, CACNA1B, AMT, OR7A5, POM121L2, PCDHB13, CAMKV, KCNB2, ZNF74, HMBS, PCDHGA9, MED22, PIK3CA, LTC4S, ZNF768, CHRNB2, OR3A2,
GUCA2A, CEACAM4, AMOT, KIR3DL3, ACVR1B, GPR173, NECAB2, SHANK1, MCHR1, PROZ, P2RX3, PPP2R3B, CRYBB3, ZNF331, MRPL37, HCK, SERPINF2, CASS4, TULP1, MYOZ3, TMEM160, CFAP46, CNKSR2, SAMD14, KCNJ4,
TAS2R4, GJA5, TREH, SSTR4, CHRNA4, SEMA6B, BICDL1, IL1B, CA4, DDX25, OTUD7B, NCR2, TMPRSS6, EXTL1, TMLHE, CA7, ZNF835, ZNF253, KLRC3, SYNDIG1, CACNB4, CDK5, ARMCX4, FN3K, SHH,
SPTB, ADAMTS7, FGF23, ADH1A, ATP2A3, P2RX2, KLK14, CRYGA, MC5R, RAB40C, MAPK12, FCGR2B, RADX, PLEKHF1, DGKQ, KLF15, E2F4, SRF, GABRB3, ANGPTL3, PRDM16, TLX3, KIR2DL5A, MECP2, PAMR1,
ZBTB7B, GABRR2, TCP10L, MEA1, PRLH, RAVER2, SSUH2, ARL4C, GPRIN2, GPR22, HSF4, NHERF4, KMT2D, ZNF816, PRMT7, GJB4, STYK1, EFR3B, FAM110A, GLT8D2, HTR1D, TACR3, ELAVL3, BTK, OR2W1,
FARP1, ZNF613, LOC124900388, FEZF2, AMHR2, ASCL3, OR3A3, DPP6, ANKRD1, GTPBP10, CCKAR, THY1, GUCA2B, PRDM9, JADE3, TAS2R16, SYN2, DNASE1, TRPV2, TGFB1, SLC13A4, HSFX2, DLEC1, MRLN, CABP2,
ABL2, CALCR, NR6A1, AGK, KCNE2, HRK, PRDM8, GRIA1, DCAF15, SIGLEC5, PTPRR, TRIM49B, DDO, CA5B, SHOX, PEX5L, BFSP2, C8B, LIN28A, RAG1, TRPC4, PRRG2, MRTFA, TSPOAP1, EYA3,
SEPTIN5, MASP2, CRHR2, CYTH2, AMH, GAGE1, GUCA1B, HRH2, FAM246A, PLEKHG5, DLX4, SIGLEC8, ASGR1, SCN8A, ATP8B3, MMP15, TLX1, CHRNG, WNT7B, CCR8, LPCAT1, ZNF646, MAP4K2, SLC35C1, DRD1,
DNAJA4, C2CD2L, CD101, MMP24, PDE4A, MROH7, DRC4, CPLX3, COA7, SUSD4, ATG13, DGKG, UCP1, OPRK1, ZNF157, UPK3B, MC2R, SPEF1, ZNF3, PKDREJ, PKIA, EPHB6, OR7E24, CYP4F8, ATG16L1,
GLRA1, FUZ, PAH, ITIH4, GRIK4, NOX3, GJA9, BARX1, PREX2, BTNL2, B3GALT1, LRCH1, TCEAL2, SLIT3, VAC14, ACR, RPS6KA6, ANKRD46, NSUN7, VIPR1, CORO1A, MROH9, ANKRD44, CAMK2A, FAM131B,
PSME3IP1, TRIM24, INSRR, A4GNT, ETV6, ZBP1, EMILIN1, GATA1, SNAPC2, SPATA17, KCNN1, PRRG3, PAX4, MMP23B, ZFP91, TRIM58, NRSN2, LRRC32, PSMC3, HRH3, IL9R, MSR1, TFPT, UNC13A, KCNIP1,
HUNK, FSHR, CEL, ZNF423, TAS2R8, LEFTY2, CDH18, GPR68, KDM8, TMEM158, DLGAP2, LOC102724560, ASPN, TIMM50, PHF13, LIMK1, SERPINA6, MS4A12, CXCR4, MAPK11, TMEM8B, UPK3A, FGFR4, SARDH, GNGT2,
CFAP410, COQ8B, TDRD1, GRM2, GALR1, ARC, ACSM1, SCN3A, ZNF701, LOC102724652, NPVF, DYRK1B, PCDHGA11, DNAH2, DIPK2B, ANKRD34C, KCTD2, FFAR3, NFIX, TSSC4, MC1R, FUT1, NOVA2, ASS1, JAK3,
NHLH1, REC8, H2AP, TNFRSF13B, FCN2, ARHGAP44, DOT1L, C8A, NRL, CNPY3-GNMT, EXOSC4, PSPN, MS4A2, GPR75, ADCYAP1, SLC22A17, TLX2, GPR85, SLC1A2, ZNF202, DKKL1, CRX, CYB5R5, ZNF93, TAS2R3,
TMEM151B, ZNF257, SLC25A10, PQBP1, CPNE6, SMR3A, KRT32, NPHP1, DOK3, LFNG, PLA2G7, ACAN, PILRA, MED25, RFC4, CD1C, NGDN, TRIM62, RANBP3, CD1E, FKBP6, CYP11B2, APOF, ADCY10, MPPED1

Decreased expression (1000):
RGS2, KRT14, HSPB1, ANXA3, DSG2, MSMO1, OAT, CDK7, SLC25A46, GTF2A2, MYC, PLK2, TUBB6, YME1L1, IARS2, PPIC, DNAJC1, JPT1, ZDHHC6, ST6GALNAC2, UFM1, HSPA4L, LRP10, CLTC, GTPBP8,
PYGL, SERPINE2, ELOVL6, ADI1, CASP7, MTPAP, CTSL, TXNDC9, ORMDL2, ZBTB11, ZBTB35, BAG3, UQCRQ, SLC39A6, PIGG, HACD2, DDX5, EPRS1, PABPC1, DHRS7, PDCD6IP, SDHB, TRAPPC3, SKP1, CHPT1,
VDAC1, PPA2, ASCC3, ANP32B, USP8, CAV2, LPGAT1, DDHD2, FBXO7, BZW1, PGM1, HSP90AA1, TGFBR2, ENOPH1, WDR11, ACTG1, SPTLC1, SPRR1B, AHNAK2, STAMBP, KIF5B, AZIN2, YTHDC1, NDUFB1, KCTD3,
MICA, RPS15A, RCOR3, KRT6A, COMMD3, EXOC1, RPS8, EIF4EBP3, HNRNPK, KIF14, CD58, ITGAE, NDUFS5, RPS27A, HSD17B7, CREG1, KMT5B, RPS27, PARP4, RPS27L, TARBP1, ABCE1, H2AZ1, MICU2, RMDN1,
CLOCK, CAP1, BLVRA, MPZL1, VPS4B, AKT1, HMG20B, MRPS16, PTGES, WASHC4, JTB, LAMC2, TMBIM6, COL17A1, CCT3, RTRAF, TIMM9, IDI1, IDH3A, TARS1, TIMM13, USO1, RPN1, RLIM, B2M,
KRT10, NEK7, ACBD3, COMMD8, S100A14, UBE2D3, IBTK, IARS1, ZMPSTE24, ADRB2, RPL4, KCNK1, STOM, COMMD3-BMI1, CAMLG, ATP5F1A, TMEM168, MEX3C, SLC22A5, ALG8, POTEF, XPO1, LIMA1, COX5A, MTIF2,
NEK9, LYPLA1, CCNI, REXO2, MARCHF7, INPP4B, RFK, RPL6, POP5, LSM1, HERPUD1, ACTR10, RPS29, SKIC3, TMBIM4, NIT2, GTF2H5, RHOA, UBC, FKBP3, SERPINB1, MUL1, OXSM, NCOA4, GOLGA4,
SLIRP, CSK, CAPZB, RHOB, NAA35, SEC31A, COQ2, TXLNA, FXYD5, YIF1A, KHDC4, ATP5PD, PTER, ATP5ME, CNIH1, FABP5, P4HA2, SMAD2, COX6C, TMA7, HADHB, UGCG, NRBF2, SNX24, VCP,
SLC30A9, EAPP, COMMD1, SEC24B, CMPK1, KANSL1, KDSR, G3BP2, ITGA6, CCT6A, RAB4A, ICE2, IMPA1, TRAPPC8, ATP6V1G1, CSNK1A1, PCBD1, RPL17-C18orf32, FSTL3, RALB, RNF167, UTP20, RPL27A, COXFA4, GALNT15,
PSMG1, CLIC4, TBC1D4, PPP2CA, UQCR11, NUP54, SHOC2, ARL6IP5, AKAP11, RPL11, CDC73, EIF1, DUSP14, PABPC3, SEC23A, BICD2, CKS2, YTHDF2, UROS, CXCL13, SUMF2, IL18, PRKAR1A, RXYLT1, PALS1,
HEBP1, PRMT5, CDPF1, COPB1, TSNAX, SACM1L, ADO, EIF3I, RPL36, TWF1, ARPC5, TMEM267, ATP5MJ, GGNBP2, UBA3, ZMYND11, RPL21, SAR1B, G3BP1, SYNGAP1, ITPRID2, KIFBP, FASTKD1, MSN, CLPX,
GCNT1, RPL35, UTP3, TSPO, HADHA, RPL30, RPL34, EIF4E, FAM20B, MAPK9, ATP6V0E1, CALM2, LAMP2, SACS, COG2, SEC16A, SKIC8, PTGES3, NAA15, BRD2, DNAJC15, CMC2, NHP2, WDR1, TFB2M,
MEMO1, ALDH1A3, POLR2B, HSD17B12, SLC35A5, DGKH, DNAJC9, RPL39, LAPTM4B, CLK4, NNT, UQCR10, SLTM, CAPNS1, ATOX1, BIRC2, CSTA, ABI1, RPS13, KRT81, GNG12, TMEM131, ARPP19, VAMP3, RDH11,
CRTAP, GRSF1, TMEM106B, SH3D19, ISCU, PLOD3, RPS19, SEC11A, SECISBP2, TJP1, PRKAG1, CCDC59, ARL5A, LDHD, MIS12, MRPL33, KRT6B, CD320, RBM4, TGFBI, HINT1, ASH2L, KRT17, CYP51A1, UAP1,
SERPINB6, GTF3C3, IMPDH2, RCOR1, EMC7, ESF1, AIMP1, PSMB7, DCAF6, RBFA, RPL13A, BTBD1, RPS3A, RPS12, TFG, ALDH9A1, DHCR7, SET, ZCCHC8, SSR1, MTDH, NDUFC1, RPN2, LAMB3, GNPAT,
CHMP4B, EIF4B, TOR1AIP1, NME2, RPS6, EEF1B2, ACTN4, NOC3L, CCDC6, CAPN7, INTS12, PIGH, CEBPZ, RPL9, PJA2, RPLP1, IDE, PM20D1, RAI1, ELOF1, YTHDF3, PSMB4, DPP8, KIF23, PSMD8,
ACSL3, NOL8, RPS7, ANXA7, HNRNPF, MGST2, ATP13A2, SMTN, TBCA, COX7B, STAM, S100PBP, TOM1L1, LARP4, CHMP2B, PSMD10, OXCT1, SMG8, RPS4X, BACE2, MYDGF, CORO1C, RPL32, RNASE7, DNM1L,
DCK, EDF1, YWHAB, DKK1, KRT7, ANXA5, ATP6AP2, TRIOBP, OSBPL8, TCF12, RNF103-CHMP3, ASAH1, DSC3, LOC128125822, ANAPC5, TCERG1, COX7C, NLRP2B, FIS1, WSB2, SUCLG2, SRPX, CDK8, DYNLL1, YRDC,
SMC5, CCT4, INTS3, PRDX5, PLCB3, PPP2R2A, CERS6, SLC12A2, LRPAP1, SPOP, AVPI1, DUSP10, EEF2, PALM2AKAP2, ESD, UQCRFS1, CRTC3, TASOR2, GPM6B, RBBP4, KRCC1, RTCB, LTN1, DENR, LCMT2,
ASAP1, DDX10, DNAJA1, RSAD1, NDUFA8, EMC6, SLC25A3, SDCBP, NOLC1, SRP72, NUP133, CTSC, SELE, ETNK1, PRPS2, S100A2, NCBP3, DHX29, SRRM1, HMGCS1, TMEM147, REEP5, TPT1, DNAJB1, SRSF9,
MST1R, UBB, PSMA3, COX17, H3-3A, PFKP, RPL3, NDUFAF1, SUPT16H, CNDP2, PPCS, BECN1, HDAC1, DENND10, TMEM87A, EEF1A1, ATP5PO, CLIP1, DCTN4, DLGAP3, SEMA4D, PSMB2, STX17, RPS17, SOAT1,
KRT16, HNRNPDL, PPIP5K2, XPC, ZZZ3, PTGDS, APPL1, ATP13A1, DAAM1, MGST3, GUF1, DPY19L4, GALE, S100A11, SRSF2, LARS1, MRPS7, TMEM184C, CD81, COX7A2, DRAP1, HP1BP3, MRPS30, RPS16, HNRNPR,
CD46, SREK1, AHCTF1, RAB7A, COX6B1, MAPKAPK2, LOC128031832, PSMA4, ACTR3, YAP1, MTR, SPAG9, PITRM1, HPS5, DERA, COX6A1, TMEM165, CHD1, MPPE1, HEATR1, RPL12, RNPEP, CHMP7, TMOD3, BCAP29,
LANCL1, BUB3, CTSV, USP14, UPF2, LGR4, RPL23A, GIN1, DDX46, MAP7, RPLP0, RRAGC, COX5B, EZH2, RETSAT, AGPAT5, DECR1, MRPS2, PPIA, TSPAN3, MKNK1, HMGB1, DCPH1, DTL, OAZ1,
RBBP7, RPS23, UBP1, SORD, CD151, RPS11, FHL2, TRAM1, TBC1D3G, TMX1, UBE3C, NDEL1, TENT5A, TMSB4X, TMEM33, RPL41, MVP, TUBA1B, RPS2, MYCBP, URM1, SPG11, SPRR2B, UBA52, RAP1GDS1,
DYNLT3, GNG10, RPL18, PALLD, CLDND1, MSRB2, ALG6, SOCS6, GPR87, PBK, WAPL, SNRPG, CLTA, SCAF11, GDI2, SERBP1, SLC35D2, EFNB2, KRR1, LIN7C, LOC112694756, SIGMAR1, PITPNB, UQCRC2, TM9SF3,
LAMTOR3, MORF4L2, ZDHHC24, ATP5F1B, PTPN13, RPL7, TJP2, PWP1, ZNF189, FHIP2B, ANKLE2, LDLR, TBP, GSK3B, HNRNPA2B1, MMP24-AS1-EDEM2, ANKRD17, CTR9, RPL37, SUB1, CXCL1, S100P, GRB14, UBAP1, APPL2,
PRRG1, METTL8, PLAGL1, ATP5IF1, CD99, MAP1LC3B, DAZAP2, KLHL27, MIDEAS, GPBP1L1, SERINC1, ANKRD40, TMED2, BAG1, TOMM70, ZNF24, SLC16A4, ECPAS, CRK, MATR3, F2RL1, OXR1, CNRIP1, TMED7, MAK16,
PLIN3, PAQR3, LAMTOR2, LUC7L3, ALG5, EIF2S1, PIK3C2A, PIGB, RPS26, ZC3H11B, SLC30A1, RPS18, RPS24, TNPO1, TFF1, CBX3, RPL19, RAN, SPCS1, BCLAF1, GTF2H2C, CDKN3, SLC3A2, ATP5F1E, PLPBP,
EOGT, PHF11, MYO1E, ATRAID, TRIAP1, RABAC1, MPC1, LARP1, NPR2, RPS10, CDC23, SAV1, CARS2, IL6ST, WAC, LAMB1, ARPC1B, ATP5F1C, SMC6, RPLP2, PMPCA, RIOK3, MAP4K4, GCSH, POMP,
JARID2, RHCG, NEDD8, VAPA, ACOT9, ENTR1, HOXA7, ARPC3, NDUFB6, UCKL1, SLC26A2, HACD1, VPS28, SEC24A, CSTF3, ACTR6, CLNS1A, SYNGR2, NELFB, RPS6KC1, FASTKD5, ATMIN, PYGB, ARL6IP1, KARS1,
ARPC1A, CHCHD3, HMG20A, NEFH, TSPAN14, PTPN11, MTMR6, GOLGA7, FKTN, DNAJB14, AFG3L2, TBC1D9, ITCH, PSMB1, IGFBP6, BTN3A2, CD164, RPL26L1, RSRP1, RBBP6, ADPGK, RPL18A, YWHAQ, DTD1, KPNA2,
SREBF1, DCTN3, SEH1L, CCT7, AUH, BHLHE40, GNB1, VPS26A, USP4, SLC30A5, LRBA, F2R, DAZAP1, LOC124907782, PRPF39, RAB5A, BMS1, AXIN1, CASP6, CSNK1G3, TRIM16, STAP2, MAPKAP1, CSE1L, RSL24D1,
ALDH18A1, RPL27, GRAMD2B, STOML2, RAD23B, RPL14, NETO2, ZC3H7A, SNRPE, SYNJ2BP, TM4SF1, FRYL, RPP40, VPS35, TAF9, XPOT, ASDURF, RACGAP1, MRPL39, MYZAP, CLN5, SKIC2, MYO6, NPC1, PTMA,
PMF1-BGLAP, CST3, PPP6C, BNIP2, ITGB6, LDHA, TAF1D, CDC123, TFF3, UQCRH, CARMIL1, LYSET, KIF2C, MRPL58, HSPA5, GGH, ATP1B3, ATF6, TEX264, IQGAP1, ATP5MF, GZMK, NDUFB3, CANX, CAPRIN1,
CAVIN1, TDRD7, TTC3, SLC27A2, RIOK2, ELF2, TMEM14A, RPL29, AGA, SRPRB, COX8A, MTUS1, COCH, CAPZA2, FAM53C, OGFOD1, HIGD1A, RUVBL1, MRPS15, IGF2BP2, GAPVD1, NR2F2, TIGAR, PPID, SFPQ,
S100A10, PITX2, BAZ1A, HAPSTR1, CISD1, ECI2, MITF, CALM1, KANSL2, PDZD8, TRIP12, KCTD9, SRSF3, TNFRSF10B, CTSA, TMEM50A, PCDHB11, USP33, CCNA2, SLC25A36, PRMT3, CNIH4, HSPA8, LOC102724428, GTF2H1,
DCAF10, TOMM20, GRHPR, ZWILCH, TEFM, MAPRE1, PLPP2, RPL22, JMJD1C, DDX52, INTS6, LXN, NFIL3, RABGGTB, IRX5, SUPT20H, SUCO, WWTR1, DCBLD2, FBXL4, SEC61B, RWDD1, GOLGA8F, TUBA1C, NCBP2,
SIAH2, TACC1, NMD3, MTARC2, LAMC1, ACTN1, GSTO1, MRPS31, RETREG1, MBNL2, TMEM135, IMMT, STAT3, TDG, TXNDC5, EIF3A, LDLRAP1, JADE1, TOR1AIP2, EXOSC10, WDR12, ERLIN2, KLC1, SLC6A15, NIPSNAP2,
TNFAIP8, UBXN8, FLRT3, MAEA, SDHC, GNA11, PUF60, PFN1, DSTN, BCL7B, SNAPC1, UBA2, NANS, WDR82, QDPR, HNRNPM, TUBGCP5, PHYH, GPATCH2, MLPH, TXN2, SLC41A3, TSPAN13, VAT1, PRG2

Gene list: CRCGN015_MCF10A_48H:O10
amsacrine 97.15 um perturbation at 48 h in MCF10A (Carcinogenome)
